Organism: Homo sapiens
Source: Enrichr library Table Mining of CRISPR Studies
Set type: hits from tables of published CRISPR screens

Genes (405):
RYK, ALDH3B2, NAGK, NF1P8, CAPN10, POLA1, EMID1, INSR, KCNK12, RPS6KA2, FER, IL17B, OR10H4, CD247, ZNF436, MAPK1, TXNDC11, SLC25A29, CDK4, CASP8AP2, PTGIR, ROR2, PRSS35, DORIP1, HIPK1,
RAB17, PSENEN, CSNK1G2, SUMO4, LIMS3, RBM5, TUBA4B, NUP153, DRD1, MDM2, FKBP15, GSK3B, TMT1B, GOPC, COQ10A, CHKA, TSPOAP1, CCDC74B, AQP4, DYNC2I2, BCL3, CSE1L, PRKAB2, CAB39, CTSG,
GABBR1, PIN1, MAP1LC3C, FNTB, APEH, GCNA, TRPV2, SLC68A1, ENTPD8, GJA8, DSP, LRRK1, IL36G, TBK1, VPS16, EPHB2, PTPRN, SLC24A1, ARAF, NDC80, NTRK1, DHCR7, ATXN3, PPIF, MVP,
TBC1D1, UNCX, OSER1, PLK4, TEAD3, NRBP1, C1orf159, TUBB3, POMK, TRIM24, TASL, H3-4, FPR1, PRKCD, ANKRD7, DYRK1B, MAP4K4, FRK, POLR1G, CNKSR1, FBXO44, FGFR1, SIK3, FOXQ1, KCNMA1,
NUDCD3, IL5RA, CANT1, PCK1, PLA2G2C, SIPA1L1, VPS28, LMNTD2, LTK, UBAC2, SYCE2, UPF1, FSCN1, NLGN4X, EPHB4, GUSB, G6PD, WDR18, AFF2, HIPK2, PAK2, MIB1, CAMK2B, PIK3R4, SGK1,
EPS8L3, FAM135A, PLK3, DUSP3, KCNE4, C2orf42, DEDD, NTRK2, SDK2, UBQLN4, ROCK1, TAL2, PHF2, GRP, OXSR1, S100A13, PRPH2, HSPB8, STX10, USE1, SIGMAR1, OSMR, GP9, TOP1MT, GAK,
PRKACA, TLN2, GSR, SHFM3, AFMID, SNRPA1, KSR2, STK39, NTSR1, PTMA, RPS20, CCPG1, PSMB8, PRDM9, SLC48A1, RPS10, TERT, ATP6V0B, DTX2, MCM2, CTSW, PHF3, SMG1, MAP3K11, IRX2-DT,
AIG1, MED23, CDC42BPB, PCSK7, HAPSTR1, ANAPC2, SCNN1G, TNK2, UCKL1, PICK1, PDK3, ATP6AP1, ENG, H2BC13, SNU13, IL27, PAFAH2, NAGPA, APOA1, G6PC3, IKBKE, BPIFB6, NADK, ACTC1, RING1,
DUSP29, HSP90AA1, ITGA3, CLK3, PKD1, ALPK2, CDK10, CDC42BPA, HAND2, FLT3, VCF2, RAB11B, MAP3K12, ATP6AP2, JAK2, CREB1, FGF10, UBXN10, TRDMT1, CHAF1A, PIP5K1C, GCK, XPO5, ST6GALNAC6, RPL36AP49,
CLK2P1, POLD1, AGTRAP, IL9R, KHSRP, ZNF862, GCDH, OR51T1, ANPEP, CDK20, RAD54L, RYR3, SPEN, TRIM28, CSMD3, FKBP8, ACVR2A, ADCK2, TFEC, IER3, PISD, IGFBP1, BMPR1B, NPY1R, OSBPL6,
COL2A1, VCP, CYP2B6, SNW1, TRRAP, FOXRED2, TXK, KDM1A, ADRA1B, PPP1R14D, PCCB, CST9, HIPK3, KCNJ11, EXOSC10, RABEP1, ATP6V0D1, FCN2, HPGD, KPNB1, SIAH2, FLT4, SCN1B, MAP2K5, NFAT5,
PBK, PFKFB4, NPC1L1, PYCARD, OR4M1, PACSIN3, AKAP13, ROGDI, CFLAR, ADAMTSL4, SYNGAP1, PPP1R12C, ULK3, MINK1, CRHR1, PALM2AKAP2, OR51F1, COPB2, IGSF1, APC2, TAOK1, PSMD1, SLC6A19, LNX2, ZNF593,
TUBB, DCLK2, MAP2K2, EPHA7, SUMO2, HTR2A, KCNJ3, ARCN1, DLG5, MAD1L1, MID1IP1, AHCTF1, CYLD, SF3A1, C1QTNF9B, ZNF365, PTPMT1, IL17RA, VEGFB, NACA, COQ8A, GALNS, DCLK1, ADAMTS2, ATP6V1B2,
FASN, TSG101, AKT1, STK31, RACGAP1, MTOR, TERF2, IMMT, SAE1, APP, MAP2K3, CD63, FOLH1, CBLL1, LMTK1, GRK3, FGFR2, IMMP1L, GRK6, ALOXE3, TNPO3, PAK3, COPG1, SUMO1, HECTD1,
RBCK1, SCN8A, ERN2, HHATL, KLK9, FGFR4, NFKBIA, FGA, PANK4, TPT1, DAPK2, GRK5, RNF167, PTPRM, CDKL5, TM7SF3, CD81, CMTM4, CAPN6, GPR62, ITGA2B, ARNT2, HRAS, F13A1, DIO1,
TFRC, DAPK3, STX5, PTPN23, EIF2AK2, NUP214, NEK6, BRWD3, SNRNP70, CACNG4, LIMK1, ATP6V0C, STUB1, PRKAG2, FZD5, PRKCI, CCT5, PTS, IRAK3, SCN3A, UBR4, SGCA, PTPN11, LGI4, CCL13,
CLK1, AIP, ATP6V1A, RRM2, ITGA10

Gene set: Supplemental, PMC5338947 (Tablesupplemental)
Study: PMC5338947
